# Altretamine_MIA PaCa-2

Organism: Homo sapiens
Source: Harmonizome dataset Tahoe Therapeutics Tahoe 100M Perturbation Atlas
Set type: drug perturbation
Association: gene-drug perturbation associations by differential expression of gene following drug perturbation
Measurement: gene expression by RNA-seq

Altretamine perturbation in MIA PaCa-2 cell line (Tahoe Therapeutics)

Increased expression (100):
- DST (dystonin)
- ERRFI1 (ERBB receptor feedback inhibitor 1)
- TP63 (tumor protein p63)
- TMSB4X (thymosin beta 4 X-linked)
- NFAT5 (nuclear factor of activated T cells 5)
- EEF2 (eukaryotic translation elongation factor 2)
- GBE1 (1,4-alpha-glucan branching enzyme 1)
- HNRNPU (heterogeneous nuclear ribonucleoprotein U)
- NPM1 (nucleophosmin 1)
- RUNX1 (RUNX family transcription factor 1)
- HSP90AB1 (heat shock protein 90 alpha family class B member 1)
- ENO1 (enolase 1)
- YWHAE (tyrosine 3-monooxygenase/tryptophan 5-monooxygenase activation protein epsilon)
- IMMP2L (inner mitochondrial membrane peptidase subunit 2)
- NAMPT (nicotinamide phosphoribosyltransferase)
- EHBP1 (EH domain binding protein 1)
- TRIO (trio Rho guanine nucleotide exchange factor)
- YWHAQ (tyrosine 3-monooxygenase/tryptophan 5-monooxygenase activation protein theta)
- DPYD (dihydropyrimidine dehydrogenase)
- DLG1 (discs large MAGUK scaffold protein 1)
- ADAM10 (ADAM metallopeptidase domain 10)
- APP (amyloid beta precursor protein)
- SPAG9 (sperm associated antigen 9)
- ITGB1 (integrin subunit beta 1)
- CADM2 (cell adhesion molecule 2)
- RASSF8 (Ras association domain family member 8)
- OGT (O-linked N-acetylglucosamine (GlcNAc) transferase)
- KDM3A (lysine demethylase 3A)
- RBM39 (RNA binding motif protein 39)
- ERC1 (ELKS/RAB6-interacting/CAST family member 1)
- STAT1 (signal transducer and activator of transcription 1)
- CCNL1 (cyclin L1)
- TNS3 (tensin 3)
- ZNF292 (zinc finger protein 292)
- TSC22D1 (TSC22 domain family member 1)
- DYNC1H1 (dynein cytoplasmic 1 heavy chain 1)
- CFAP299 (cilia and flagella associated protein 299)
- EFNA5 (ephrin A5)
- FAF1 (Fas associated factor 1)
- PLK2 (polo like kinase 2)
- SYNCRIP (synaptotagmin binding cytoplasmic RNA interacting protein)
- HDAC9 (histone deacetylase 9)
- WDR43 (WD repeat domain 43)
- PGK1 (phosphoglycerate kinase 1)
- SQSTM1 (sequestosome 1)
- SET (SET nuclear proto-oncogene)
- EIF3A (eukaryotic translation initiation factor 3 subunit A)
- IL1RAPL1 (interleukin 1 receptor accessory protein like 1)
- PABPC1 (poly(A) binding protein cytoplasmic 1)
- NCKAP1 (NCK associated protein 1)
- UBC (ubiquitin C)
- DNAJC5 (DnaJ heat shock protein family (Hsp40) member C5)
- HNRNPA2B1 (heterogeneous nuclear ribonucleoprotein A2/B1)
- RABGEF1 (RAB guanine nucleotide exchange factor 1)
- MACF1 (microtubule actin crosslinking factor 1)
- TFRC (transferrin receptor)
- EIF4H (eukaryotic translation initiation factor 4H)
- PTTG1IP (PTTG1 interacting protein)
- NUP58 (nucleoporin 58)
- PPP2R2A (protein phosphatase 2 regulatory subunit Balpha)
- EPHA4 (EPH receptor A4)
- MARCHF6 (membrane associated ring-CH-type finger 6)
- KRT18 (keratin 18)
- BNIP3L (BCL2 interacting protein 3 like)
- SMYD3 (SET and MYND domain containing 3)
- MATR3 (matrin 3)
- RAD51B (RAD51 paralog B)
- HSPA8 (heat shock protein family A (Hsp70) member 8)
- TMEM123 (transmembrane protein 123)
- HNRNPH1 (heterogeneous nuclear ribonucleoprotein H1)
- CAPRIN2 (caprin family member 2)
- HSPA5 (heat shock protein family A (Hsp70) member 5)
- EREG (epiregulin)
- DENND1A (DENN domain containing 1A)
- MYOF (myoferlin)
- PUM2 (pumilio RNA binding family member 2)
- RERE (arginine-glutamic acid dipeptide repeats)
- UBAP2L (ubiquitin associated protein 2 like)
- GARS1 (glycyl-tRNA synthetase 1)
- MAP4K5 (mitogen-activated protein kinase kinase kinase kinase 5)
- MYH9 (myosin heavy chain 9)
- ZC3HAV1 (zinc finger CCCH-type containing, antiviral 1)
- PRKDC (protein kinase, DNA-activated, catalytic subunit)
- RPS2 (ribosomal protein S2)
- TTC3 (tetratricopeptide repeat domain 3)
- HOOK2 (hook microtubule tethering protein 2)
- DNAJB6 (DnaJ heat shock protein family (Hsp40) member B6)
- UBE2D3 (ubiquitin conjugating enzyme E2 D3)
- CXCL8 (C-X-C motif chemokine ligand 8)
- SEMA3C (semaphorin 3C)
- MEF2A (myocyte enhancer factor 2A)
- NEK7 (NIMA related kinase 7)
- PDE10A (phosphodiesterase 10A)
- TSC22D2 (TSC22 domain family member 2)
- MINDY2 (MINDY lysine 48 deubiquitinase 2)
- MGAT5 (alpha-1,6-mannosylglycoprotein 6-beta-N-acetylglucosaminyltransferase)
- RAB27B (RAB27B, member RAS oncogene family)
- PUM1 (pumilio RNA binding family member 1)
- KDM4C (lysine demethylase 4C)
- ESYT2 (extended synaptotagmin 2)

Decreased expression (100):
GAPDH, VIM, MT2A, TMSB10, HSP90AA1, PTMA, SCD, HMGA1, RPL35A, TXNIP, LOC112694756, FTL, HSP90B1, MAP1LC3B, TNFRSF6B, POTEF, CENPF, PHLDA1, ENO2, GPRC5A, EGR1, P4HB, PDIA3, MT1X, SMC4,
SHC1, RPS6, PFN1, CENPE, IFITM1, TAPBP, IGF2BP3, TOP2A, HLA-A, LGALS1, S100A9, MYADM, PTMS, POLR2A, CCDC88A, RAB7A, FLNB, CALM1, TP53, SGO2, LMAN1, CBX3, NAV2, S100A10, ATP5F1B,
APLP2, RPLP1, GART, SEC62, SPRY4, MT1E, RPS14, SON, DDX41, SLC20A1, SMURF1, ATN1, S100A6, RPL28, SLC38A2, NUCB2, RPL12, UBE2D2, SEPTIN7, UBA1, HELZ2, IFI6, KDM5B, KIF14, CYP51A1,
SERPINE1, UBE2C, RPS13, UBE2B, RPL8, N4BP2L2, IFITM3, RNASE1, ARID4B, TBC1D23, TMBIM6, TUBB6, RPS23, SMC3, FKBP10, RPL19, TUBA1B, COPB2, UBXN4, WBP2, DEK, RBM25, RPL27, PCBP1, ZFHX3
